BRD-K93486796
Homo sapiens, Harmonizome dataset LINCS L1000 CMAP Chemical Perturbation Consensus Signatures

Set type: small molecule perturbation
Association: gene-small molecule associations by differential expression of gene following small molecule perturbation
Measurement: gene expression by L1000 assay

Increased expression (217):
UBE2J1, CDC42EP3, GUCY1B1, TASL, ATG3, LIMK2, CALB1, LRRC8D, MEST, AOX1, FUT8, IL15, P2RX1, TLR7, FGL1, TCP11, NR1H2, CD300A, SLAMF7, ALDH3A2, C2, GADD45A, CMAHP, LST1, FAM30A,
ATP10B, RGN, TNFSF4, PSTPIP2, STK17B, PLXNC1, ADH5, EBI3, TNFRSF17, AIF1, RTN2, PID1, CLDN1, AOAH, THOC7, FPR1, FUT1, FTH1, ADAM19, ZBED2, FHOD3, AGL, TMSB4Y, PRKCI, LECT2,
CFHR2, SLC35A5, APCS, FMO3, SOCS2, CREB3L1, CLDN16, NRG1, RPL30, RARRES2, STAP2, SAMHD1, FAT2, OR2H1, WWC2, ATP10A, ST7L, SLC10A1, GPR183, SNTB1, ADH1A, H2AZ2, SLCO1B1, SOS2, C7,
SPIN1, CD47, PSG4, GTF3A, INSL3, VSNL1, AASDHPPT, RBM8A, GPSM2, CRHBP, EFCAB14, ST6GAL1, IDO1, RPS24, ERBB4, RTF1, SLC15A2, STK4, TRIM22, MGAT3, ITIH1, GGH, PRMT2IP, CACNA2D3, ANK1,
AVEN, ZBTB18, AMIGO2, PLG, SUCLA2, LILRA1, LILRB2, HAO1, DPP4, GBP1, TMEM176B, CFHR4, SPON1, C8B, CEACAM5, GATM, SLC34A2, CPN2, SORL1, BCAT2, CDYL, ANKRD27, F9, FOXA2, UFM1,
KLK10, KNG1, CDH6, ITGA4, IRAK3, IL4R, WT1, NECTIN3, NXF3, SYN3, RPS7, CYP17A1, MTREX, IL1B, TFR2, SAMSN1, EIF2S1, PLSCR1, CSDE1, PMAIP1, PCP4, NEDD4, TAF2, TSPY1, PLEK,
GCNT4, CCDC69, PSG7, SLC35E2B, NID1, ASCC3, SESN1, USP25, RC3H2, TPT1, BIK, EPS15, SERPINB10, NUP133, FGFBP1, MCC, SLCO1B3, C6, ANGPTL3, PLS1, SNX7, CD38, ADH1B, HSD17B6, RPL27,
RPP38, RNF43, EIF1AY, DMAC2, USP8, PON1, HTR2A, PEX5L, IL36G, AQP9, TLE4, NOTCH4, NTM, AMACR, SARS1, APOBEC3A, CYP2C9, SLC24A2, TXNL1, ADGRL2, PROSER1, FCGR2A, APOA1, CYP4F2, F2,
STS, SCGB2A1, HTR1F, CYTIP, P2RY2, AADAC, SERPINC1, JCAD, MEIS1, PILRA, BCL2L14, PDHA2, EIF3J, GIMAP6, NOL11, RAD23A, AMOTL2

Decreased expression (211):
SLC16A6, COL9A3, CRIP1, RNFT2, MSX1, KAZALD1, CIB1, STK39, ATP6V1F, LAMA1, PLXNA3, EDN3, CCNJ, CCDC92, CT55, SLC2A11, SLC25A1, DHRS2, RAMP3, NCAPH, PDCD6, GALNT12, LYPLA2, APOE, B3GALT5,
SDHAP1, SH3BGRL3, SDHA, SERTAD3, DNMBP, MCOLN3, PRDM13, SULT1A2, FUS, MAGEB2, COL11A2, MDK, KLHL22, MAGED2, CS, SLC22A5, PLEKHB1, ARMCX6, H2AC13, ZNF280A, TCF25, ATP13A1, THBS3, SPHK1, USP11,
CFAP44, TMEM127, CLN3, CSNK1D, KLRC3, ACE, TTC21B, PIGT, EMP3, STARD3, TBX1, ADTRP, MIA, PHKA1, OR2B6, PLP2, TCIRG1, SLCO1C1, PIERCE1, BCAP31, RTEL1, TMBIM6, SERHL2, XPO6, SMO,
CITED1, SCAF4, G6PD, TUFM, IRX4, ORMDL2, ARSB, AFF3, HNRNPA1, PRR13, GRIA2, TXNRD3, SUSD5, SCAMP3, HSD11B2, PDE3B, PDK3, MZT2A, ATP1B2, AP1B1, PARP12, KRT85, PPIL2, TNMD, DCT,
HPCAL1, PLCG1, SACK1E, CD83, ACO1, CYB561D2, CABIN1, RAB5IF, FGFR1, GCNT3, SCIN, TXLNG, PYGO1, ATP6V0C, EIF4A1, CA8, ATP6V0E2, CTSA, AMDHD2, NOD1, UBE2L3, MARK2, RAMP1, IKBKE, SDF4,
POR, MAPK3, GAGE1, DLX2, SLIT1, BIN3, RHOF, GUCY2D, LRP5L, GPS1, FAM120C, SNTA1, H4C7, TMEM208, ACADS, TCF7L1, NINL, CPED1, PRPS1, CACNA1G, IFNA2, NKX2-5, GAK, TMEM255A, ABHD17A,
SFSWAP, FMOD, H2AC14, ACACA, TENT5A, TRMU, TOX3, FPR3, DNAJC10, ALOX15, AHSA1, RETREG1, GSTT1, HGSNAT, ZNF771, WIF1, TGFA, FOXD1, HEXA-AS1, SEC24B, ATP6V0A4, KIF24, SLC9A5, IQCK, COQ7,
ELSPBP1, UCKL1, WDR25, SULT1A1, REPS1, DSCR4, RHPN1-AS1, BEX1, NUDT18, MREG, MYOC, TRPM8, GCK, GDNF, BMX, CAMP, ECHS1, CD209, GSPT1, MTG1, PJA1, LRBA, CCL17, ACOT11, PCDHGB6,
CDK5, SEMA4F, TRPC4AP, CLSTN3, SLC16A10, USP36, DAB2, GLCE, LPCAT1, LHFPL2, ACSL3
